Set: CPC005 HT29 24H-manumycin a-10.0
Species: Homo sapiens
Database: Enrichr library LINCS L1000 Chem Pert
Set type: genes differentially expressed after treatment with a drug or compound
Resource: https://clue.io/

Up-regulated or higher (13):
PMM2, APBA1, CCNC, CREB1, AKR1A1, AASS, ACO2, HHLA1, BMP7, ITCH, EP300, CHML, ABCA1

Down-regulated or lower (10):
- PPP2R5D (protein phosphatase 2 regulatory subunit B'delta)
- NUP133 (nucleoporin 133)
- ZSWIM1 (zinc finger SWIM-type containing 1)
- CTBP2 (C-terminal binding protein 2)
- NOS3 (nitric oxide synthase 3)
- GOLGA2 (golgin A2)
- AVEN (apoptosis and caspase activation inhibitor)
- ST8SIA3 (ST8 alpha-N-acetyl-neuraminide alpha-2,8-sialyltransferase 3)
- PLEKHH3 (pleckstrin homology, MyTH4 and FERM domain containing H3)
- LILRB3 (leukocyte immunoglobulin like receptor B3)
